BRD-K64642496_-666_MCF7_6.0_h_40.0_um
Homo sapiens, Harmonizome dataset LINCS L1000 CMAP Signatures of Differentially Expressed Genes for Small Molecules

Set type: small molecule perturbation
Association: gene-small molecule associations by differential expression of gene following small molecule perturbation
Measurement: gene expression by L1000 assay

Increased expression (62):
1060P11.3, AARS1, AGTPBP1, ANXA4, ARHGEF2, ASNS, ATF3, ATF4, ATP11B, CCNG2, CDH1, CHAC1, CLIC4, CYP1B1, DDIT3, DDIT4, DEPP1, GAGE3, H1-2, H2AC6, HMGN4, IFRD1, INSIG1, ISG20, ITGA4,
KLF4, KRT15, LDLR, MPZL2, MTA1, MTSS1, MYC, MYOF, NFIL3, NIBAN1, NT5E, NUPR1, PCK2, PHLDA1, PIEZO1, PLPP2, PRAME, PRNP, RPS6KA5, SARS1, SAT1, SERPINA3, SHMT2, SLC2A6, SNHG32,
STC2, TGFA, TIPARP, TMT1A, TPD52, TRIB3, TSC22D3, VEGFA, WARS1, YARS1, ZFAND1, ZNF451

Decreased expression (51):
HPGD, HOPX, JMJD6, PDGFA, HSPA8, SRSF2, CDK1, USP46, RPLP2, RPL38, SFN, TUBA4A, BIRC5, PPIF, CRK, ADIRF, ATF5, HSPA1A, RPL27A, AKIRIN1, RPS27L, AK1, CCNF, PTPRC, KPNA2,
EEF1D, FOLR1, SFPQ, POLR2L, DNAJA1, PRKAR2A, GLIPR1, GJA1, SUV39H1, RPL37A, NFIB, TUBB4B, DKK1, CDC25A, GPM6B, EIF5A, CALM1, CXCL14, CDC42, AURKA, RPS11, PPP1R14B, NAT1, ATP6V0E1, NR2F1,
IL13RA2
